FES knockdown 96h HEPG2
Homo sapiens, Enrichr library L1000 Kinase and GPCR Perturbations

Set type: genes differentially expressed after knockdown, knockout, mutation or overexpression of the named gene
Resource: https://clue.io/

Up-regulated or higher (300):
AANAT, ABCB11, ABCC8, ABL2, ACKR5, ADAM20, ADAT1, ADRA1B, AGGF1, AGRP, ALG13, ALOX12P2, ANGPT4, ANKRD36B, ANXA2P1, AP4S1, ATR, ATXN8OS, BAZ1A, BCL9, BICDL1, BIN3-IT1, BLM, C11ORF48, C14ORF56,
CA5A, CA6, CACNA1G, CACNA1S, CADM3, CALCA, CAMP, CARD8, CCDC30, CCL17, CCL2, CCR8, CDH20, CDON, CETN3, CFHR2, CHMP2B, CHRNB4, CINP, CLPX, CMKLR2, CNMD, CNR1, CPAP, CRYBB1,
CSPG5, CTBS, CYCS, CYP2D6, DAB1, DAPK2, DAZL, DGCR11, DHX34, DNAAF8, DOT1L, DPF3, DRD2, EFCAB14, EHD4, EIF4G1, ELP6, EMID1, EPHB2, EPM2A, ERBIN, ERICH1, ESR1, EWSR1, EYA3,
EYA4, FADS2, FAM131B, FAM204A, FARP2, FBXO41, FCGR2C, FER1L4, FKSG49, FLT4, FOXD3, FOXL1, FOXO4, FRS3, FUS, G3BP1, GABRR2, GAL3ST4, GAPDHS, GATA2, GDNF, GEMIN8, GJA3, GLI3, GLYAT,
GNAQ, GOSR2, GPATCH1, GPATCH2L, GPR132, GPR37L1, GPR4, GRIA1, H1-3, H2BC15, H2BC4, H3C3, H4C7, HAUS6, HBB, HDGFL3, HES2, HLA-C, HMGB3, HMGXB3, HOXA3, HOXB6, HPCAL4, HPS5, HS3ST1,
HSF2, HYAL2, IFITM3, IFT54, IFT70A, IQGAP1, JPH2, KBTBD4, KCNIP1, KCNIP2, KCNJ5, KCNQ3, KDM6B, KIAA0319L, KIAA0485, KIAA0753, KIF18A, KLHL1, KNL1, KRT31, KSR1, LAMA4, LAMB4, LAMC3, LAMTOR5,
LARS2, LCP2, LIMK1, LIMK2, LOC100129648, LOC100131298, LOC100506571, LOC282997, LOC57399, LOC647070, LPAL2, LPAR1, LRRC3, LRRC37BP1, LUZP1, LY6G6D, LYZL6, MAGEB4, MAP4K4, MAP7D3, MAPK11, MC3R, MEGF8, MKRN7P, MMP24,
MRPL16, MRPL41, MTF2, MUC1, MYH13, NDST3, NECAB2, NEU3, NISCH, NPHS1, NR6A1, OGFRL1, OLFM1, OPRL1, OPRPN, OR3A3, P2RX2, PADI3, PCDHA3, PCDHA5, PCNX2, PDCD5, PDE4C, PDE7B, PDPK1,
PDPR, PIK3R3, PKN2, POSTN, POU3F3, PPIP5K2, PRDM1, PRDM12, PRKCE, PRKRA, PROX1, PRR11, PRR34, PWAR5, RAB26, RAB5IF, RAB9A, RAI1, RANBP9, RARS1, RASL11B, RBBP6, RBM5, REST, RGS6,
RLN1, RNASEH1, RNF19A, RNF6, RPL21, RPL39L, RPS3A, SACS, SAMD14, SARDH, SCN10A, SCNN1B, SEMA3F, SEMA4F, SLC24A2, SLC25A22, SLC25A30, SLC26A1, SLC38A3, SLC5A7, SLC7A6, SMAD5, SNORA21, SNX17, SNX19,
SOX18, SPATA6, SSTR4, ST8SIA3, STAMBPL1, SYNGR2, SYT12, SZRD1, TAC3, TAF5L, TAF7L, TAS2R14, TATDN2, TBCD, TCP10L, TEC, TECTA, TFR2, THOC1, TMSB4Y, TMUB2, TNR, TNXB, TOP3A, TRANK1,
TRIP11, UBN1, UCHL5, UGT2B15, USP24, XAF1, XIAP, YIPF4, ZBTB39, ZBTB40, ZIM2, ZKSCAN1, ZNF132, ZNF136, ZNF146, ZNF208, ZNF211, ZNF480, ZNF492, ZNF551, ZNF614, ZNF696, ZNF814, ZNF839, ZP2

Down-regulated or lower (300):
LARP4B, KIFC3, MAP3K12, BRAF, POMT2, LRP6, PSMB2, WNT2B, LCAT, ERP44, RNF187, MAPKAPK2, LAMA1, DNMT3L, OR1F2P, TREX1, MEN1, LRRC8E, KLF17P1, GALNT6, PCBP3, MCF2, PSMD11, ACTG1, ARHGAP28,
PRPF4, FABP2, MED8, ZNF512B, HACD1, HSD17B14, PTGIR, OR5I1, EIF2D, PUF60, IFNW1, GET3, CAST, DEDD, ARL2, SLC75A1, RGS19, LDHC, ITIH5, VPS53, ELN, ALAD, MOSPD3, ULBP1, BMPR1A,
POU6F1, RTCB, UBA52, KDM8, ITPR3, RBM12B-AS1, SAA3P, RPL18, HNF4G, ABCC2, CDC123, NCBP1, SOSTDC1, NPLOC4, NOX5, TRIM37, DUSP21, PSMB6, AHCYL1, SLC44A1, STK25, CLDN18, PTCD1, PRELP, F2RL2,
STAT6, ZDHHC24, DHRS12, BORCS6, GUSB, COLGALT1, DGKE, PARG, CYLC1, RBM19, BANF1, CAMKMT, VSX1, ME3, ABCC10, MRPS34, RNASEH2A, EEIG1, ARSA, SNTB1, LARP1, OTOR, ZNF592, RASL12, OR1G1,
SLC2A8, FAM114A1, TRPC1, SPTLC1, TP53TG5, DMAC2L, UBQLN3, DNM1, CEP76, ANXA13, CENPT, TSR3, CAPN1, GRTP1, RBBP8, ATP2A2, NAGLU, APEX1, KPLCE, FOSL2, CHST3, KLHL21, SPAM1, SCIN, MCAT,
SLC16A8, C3orf36, ATOSB, HIC1, SLC15A1, VPS28, PSAT1, GRID2, ILK, OCEL1, TCL6, PDGFRL, C8ORF60, EXOC6B, OTUD7B, POLR2I, SNCG, SCNN1A, TRDMT1, TRAPPC4, MEPE, TOMM70, S100A4, PHGDH, RPIA,
COPS7A, MUTYH, HPS6, LEFTY2, NMRK2, HDAC3, RPRD2, IHH, ASPA, SRP72, NR2E3, TRAM2, TMEM121, FN3KRP, PHKG2, RPL19, PDLIM7, CCDC33, XYLB, ADCY10, NUDT15, PTOV1, TGFBI, TLE1, USF2,
SLC19A4P, WASHC4, NPC1, VPS45, EED, ACAP2, SMG5, OLFML2B, SSTR5, KRT38, CYTH1, HELZ, ALOXE3, PRKACG, KLF5, CRYBB2P1, UBE3B, NEK3, TMEM248, CER1, SYK, ATP7B, MEGF9, SUCLA2, JADE2,
INSR, ERCC8, KRT8, PPARG, GAB1, ONECUT2, MTF1, TGM3, LOC100505650, PDE3A, ARL8B, IGF1, TPI1, RDH8, BCAS3, UBE3C, CHRNE, GJA9, OR7E24, NUP85, C2CD5, ATP6V0D1, HDGF, ME1, TIMM10B,
RENBP, NPRL3, AFF3, TRMT112, PGAP4, VAT1, TRPC7, CHST4, TBC1D2, NR2F6, NOP56, SYBU, SIX5, WDR37, CWF19L1, MINDY2, ANXA9, ADGRD2, PTPRJ, TRMO, HOXD9, AOC2, STT3A, CEMIP2, SMPDL3B,
SLC35F6, ITGB1BP2, PERP, CT62, GSTA3, OR7C2, LUC7L2, CHD9, PPP2R3A, SIGLEC5, KRT3, METTL25B, SMYD5, PTPA, LLGL2, FRMD4B, SLC25A40, CCDC9, ALG5, UBL4A, SBSPON, CPNE6, DVL3, MRPS18A, SLC25A13,
NDUFA9, GABARAPL3, MLYCD, FEZF2, BNIP1, FGD6, SARS1, SDR39U1, CPLX2, TRIM58, HCRTR1, TTLL3, CRMP1, DCAF10, SGCD, STUB1, AOC4P, ACAA2, ACADS, PRRC2B, RHBDL1, RPL30, MAP2K2, RPL15, CLCN1
